BRD-K89930444_-666_HEPG2_6.0_h_10.0_um
Homo sapiens, Harmonizome dataset LINCS L1000 CMAP Signatures of Differentially Expressed Genes for Small Molecules

Set type: small molecule perturbation
Association: gene-small molecule associations by differential expression of gene following small molecule perturbation
Measurement: gene expression by L1000 assay

Increased expression (46):
- CSTA (cystatin A)
- SFN (stratifin)
- MAFF (MAF bZIP transcription factor F)
- DDIT4 (DNA damage inducible transcript 4)
- TLE1 (TLE family member 1, transcriptional corepressor)
- HERPUD1 (homocysteine inducible ER protein with ubiquitin like domain 1)
- 1060P11.3
- MTHFD2 (methylenetetrahydrofolate dehydrogenase (NADP+ dependent) 2, methenyltetrahydrofolate cyclohydrolase)
- AKR1C3 (aldo-keto reductase family 1 member C3)
- AK4 (adenylate kinase 4)
- PDE4B (phosphodiesterase 4B)
- CAST (calpastatin)
- SERPINE1 (serpin family E member 1)
- NRN1 (neuritin 1)
- EIF1AY (eukaryotic translation initiation factor 1A Y-linked)
- P4HA1 (prolyl 4-hydroxylase subunit alpha 1)
- SLC2A3 (solute carrier family 2 member 3)
- KRT5 (keratin 5)
- COL11A1 (collagen type XI alpha 1 chain)
- HMOX1 (heme oxygenase 1)
- SLC7A11 (solute carrier family 7 member 11)
- MAOB (monoamine oxidase B)
- GPX2 (glutathione peroxidase 2)
- STC2 (stanniocalcin 2)
- PFKP (phosphofructokinase, platelet)
- PLCB1 (phospholipase C beta 1)
- SETBP1 (SET binding protein 1)
- FOLR1 (folate receptor alpha)
- FTH1 (ferritin heavy chain 1)
- HILPDA (hypoxia inducible lipid droplet associated)
- ENO2 (enolase 2)
- CYP4B1 (cytochrome P450 family 4 subfamily B member 1)
- CAPN2 (calpain 2)
- DDX3Y (DEAD-box helicase 3 Y-linked)
- BNIP3 (BCL2 interacting protein 3)
- SYT1 (synaptotagmin 1)
- FGFR2 (fibroblast growth factor receptor 2)
- CERK (ceramide kinase)
- HSPA1A (heat shock protein family A (Hsp70) member 1A)
- ASNS (asparagine synthetase (glutamine-hydrolyzing))
- HEPH (hephaestin)
- UGP2 (UDP-glucose pyrophosphorylase 2)
- FZD7 (frizzled class receptor 7)
- ZBTB18 (zinc finger and BTB domain containing 18)
- CRIM1 (cysteine rich transmembrane BMP regulator 1)
- SCGB2A1 (secretoglobin family 2A member 1)

Decreased expression (19):
- STX1A (syntaxin 1A)
- IL13RA2 (interleukin 13 receptor subunit alpha 2)
- XIST (X inactive specific transcript)
- CPD (carboxypeptidase D)
- CXCL14 (C-X-C motif chemokine ligand 14)
- FABP5 (fatty acid binding protein 5)
- MXRA5 (matrix remodeling associated 5)
- GNAS (GNAS complex locus)
- STAT1 (signal transducer and activator of transcription 1)
- CCND2 (cyclin D2)
- NRIP1 (nuclear receptor interacting protein 1)
- SORD (sorbitol dehydrogenase)
- RPS6KA1 (ribosomal protein S6 kinase A1)
- CXCL12 (C-X-C motif chemokine ligand 12)
- SERPINA1 (serpin family A member 1)
- MSL1 (MSL complex subunit 1)
- NPY (neuropeptide Y)
- LSM5 (LSM5 homolog, U6 small nuclear RNA and mRNA degradation associated)
- TBX3 (T-box transcription factor 3)
